# Anamorelin

Organism: Homo sapiens
Source: Harmonizome dataset DeepCoverMOA Drug Mechanisms of Action
Set type: drug perturbation
Association: gene-small molecule associations by differential expression of gene following small molecule perturbation
Measurement: protein expression by mass spectrometry

High expression (100):
- OSBPL7 (oxysterol binding protein like 7)
- COL17A1 (collagen type XVII alpha 1 chain)
- NDFIP1 (Nedd4 family interacting protein 1)
- NCOA4 (nuclear receptor coactivator 4)
- TMEM59 (transmembrane protein 59)
- FDFT1 (farnesyl-diphosphate farnesyltransferase 1)
- SNTA1 (syntrophin alpha 1)
- TAX1BP1 (Tax1 binding protein 1)
- TSPAN3 (tetraspanin 3)
- SP110 (SP110 nuclear body protein)
- NBR1 (NBR1 autophagy cargo receptor)
- SCD (stearoyl-CoA desaturase)
- APOB (apolipoprotein B)
- HMGCS1 (3-hydroxy-3-methylglutaryl-CoA synthase 1)
- RNF145 (ring finger protein 145)
- TEX15 (testis expressed 15, meiosis and synapsis associated)
- SERINC5 (serine incorporator 5)
- IDI1 (isopentenyl-diphosphate delta isomerase 1)
- RGS12 (regulator of G protein signaling 12)
- LRP10 (LDL receptor related protein 10)
- SQSTM1 (sequestosome 1)
- ZNF711 (ZFX family zinc finger ZNF711)
- FADS1 (fatty acid desaturase 1)
- MAP1LC3B2 (microtubule associated protein 1 light chain 3 beta 2)
- ITM2C (integral membrane protein 2C)
- LZTS1 (leucine zipper tumor suppressor 1)
- CCDC102A (coiled-coil domain containing 102A)
- MSMO1 (methylsterol monooxygenase 1)
- NOVA1 (NOVA alternative splicing regulator 1)
- CD63 (CD63 molecule)
- PTP4A2 (protein tyrosine phosphatase 4A2)
- ZNF654 (zinc finger protein 654)
- ITM2B (integral membrane protein 2B)
- SQLE (squalene epoxidase)
- CYP1A1 (cytochrome P450 family 1 subfamily A member 1)
- HYLS1 (HYLS1 centriolar and ciliogenesis associated)
- B2M (beta-2-microglobulin)
- LMBRD1 (LMBR1 domain containing 1)
- CYP24A1 (cytochrome P450 family 24 subfamily A member 1)
- FTL (ferritin light chain)
- AZI2 (5-azacytidine induced 2)
- IFNGR1 (interferon gamma receptor 1)
- PPTC7 (protein phosphatase targeting COQ7)
- SDCBP (syndecan binding protein)
- BMERB1 (bMERB domain containing 1)
- FSTL1 (follistatin like 1)
- PSMB10 (proteasome 20S subunit beta 10)
- NEU1 (neuraminidase 1)
- ALDOC (aldolase, fructose-bisphosphate C)
- ANO8 (anoctamin 8)
- SC5D (sterol-C5-desaturase)
- PXYLP1 (2-phosphoxylose phosphatase 1)
- H6PD (hexose-6-phosphate dehydrogenase/glucose 1-dehydrogenase)
- IRF5 (interferon regulatory factor 5)
- SLC38A2 (solute carrier family 38 member 2)
- SOX4 (SRY-box transcription factor 4)
- MVK (mevalonate kinase)
- SYTL4 (synaptotagmin like 4)
- CALCOCO2 (calcium binding and coiled-coil domain 2)
- BMPR1A (bone morphogenetic protein receptor type 1A)
- SLC1A3 (solute carrier family 1 member 3)
- LOXL2 (lysyl oxidase like 2)
- EEIG2 (EEIG family member 2)
- PTPN13 (protein tyrosine phosphatase non-receptor type 13)
- CEP55 (centrosomal protein 55)
- SEMA4B (semaphorin 4B)
- FAR1 (fatty acyl-CoA reductase 1)
- CTNND2 (catenin delta 2)
- DHCR7 (7-dehydrocholesterol reductase)
- IFITM3 (interferon induced transmembrane protein 3)
- LSS (lanosterol synthase)
- BCL7A (BAF chromatin remodeling complex subunit BCL7A)
- PDE4DIP (phosphodiesterase 4D interacting protein)
- PCMTD1 (protein-L-isoaspartate (D-aspartate) O-methyltransferase domain containing 1)
- HSD17B7 (hydroxysteroid 17-beta dehydrogenase 7)
- C12orf60 (chromosome 12 open reading frame 60)
- OTC (ornithine transcarbamylase)
- PCDH1 (protocadherin 1)
- MAP3K6 (mitogen-activated protein kinase kinase kinase 6)
- HAS3 (hyaluronan synthase 3)
- VWA1 (von Willebrand factor A domain containing 1)
- RTN4R (reticulon 4 receptor)
- TYRO3 (TYRO3 protein tyrosine kinase)
- CCDC170 (coiled-coil domain containing 170)
- FZD2 (frizzled class receptor 2)
- FAM76A (family with sequence similarity 76 member A)
- SIGIRR (single Ig and TIR domain containing)
- F2RL1 (F2R like trypsin receptor 1)
- MYL9 (myosin light chain 9)
- ANKRD22 (ankyrin repeat domain 22)
- DHCR24 (24-dehydrocholesterol reductase)
- BMPR1B (bone morphogenetic protein receptor type 1B)
- RCOR2 (REST corepressor 2)
- CNNM1 (cyclin and CBS domain divalent metal cation transport mediator 1)
- CCDC112 (coiled-coil domain containing 112)
- HMBOX1 (homeobox containing 1)
- MYH15 (myosin heavy chain 15)
- ACAT2 (acetyl-CoA acetyltransferase 2)
- ANTXR1 (ANTXR cell adhesion molecule 1)
- IRF2 (interferon regulatory factor 2)

Low expression (98):
- MIIP (migration and invasion inhibitory protein)
- TSPYL4 (TSPY like 4)
- SBSN (suprabasin)
- NKAPD1 (NKAP domain containing 1)
- ALS2CL (ALS2 C-terminal like)
- H1-4 (H1.4 linker histone, cluster member)
- NKAP (NFKB activating protein)
- POLR1G (RNA polymerase I subunit G)
- H1-2 (H1.2 linker histone, cluster member)
- RPL29 (ribosomal protein L29)
- GPATCH4 (G-patch domain containing 4 (gene/pseudogene))
- HMGN2 (high mobility group nucleosomal binding domain 2)
- FAU (FAU ubiquitin like and ribosomal protein S30 fusion)
- DAAM1 (dishevelled associated activator of morphogenesis 1)
- HMGA1 (high mobility group AT-hook 1)
- MRPL34 (mitochondrial ribosomal protein L34)
- ZCCHC17 (zinc finger CCHC-type containing 17)
- RPL6 (ribosomal protein L6)
- MRPL35 (mitochondrial ribosomal protein L35)
- AURKAIP1 (aurora kinase A interacting protein 1)
- H1-0 (H1.0 linker histone)
- RPL19 (ribosomal protein L19)
- HMGN1 (high mobility group nucleosome binding domain 1)
- H1-5 (H1.5 linker histone, cluster member)
- H1-3 (H1.3 linker histone, cluster member)
- PPP1R15A (protein phosphatase 1 regulatory subunit 15A)
- SRRM1 (serine and arginine repetitive matrix 1)
- KNOP1 (lysine rich nucleolar protein 1)
- LLPH (LLP homolog, long-term synaptic facilitation factor)
- RPL37 (ribosomal protein L37)
- RETREG1 (reticulophagy regulator 1)
- RPL18 (ribosomal protein L18)
- HMGN3 (high mobility group nucleosomal binding domain 3)
- SNRNP70 (small nuclear ribonucleoprotein U1 subunit 70)
- SCAF1 (SR-related CTD associated factor 1)
- SRRM2 (serine/arginine repetitive matrix 2)
- RPL35 (ribosomal protein L35)
- PRPF38B (pre-mRNA processing factor 38B)
- EIF5B (eukaryotic translation initiation factor 5B)
- AZGP1 (alpha-2-glycoprotein 1, zinc-binding)
- AP3D1 (adaptor related protein complex 3 subunit delta 1)
- ARL6IP4 (ARF like GTPase 6 interacting protein 4)
- SREK1 (splicing regulatory glutamic acid and lysine rich protein 1)
- HMGA2 (high mobility group AT-hook 2)
- TMEM263 (transmembrane protein 263)
- SRSF11 (serine and arginine rich splicing factor 11)
- ZC3H4 (zinc finger CCCH-type containing 4)
- SON (SON DNA and RNA binding protein)
- RRP1 (ribosomal RNA processing 1)
- APOBEC3G (apolipoprotein B mRNA editing enzyme catalytic subunit 3G)
- RRBP1 (ribosome binding protein 1)
- GPATCH8 (G-patch domain containing 8)
- RSL1D1 (ribosomal L1 domain containing 1)
- RBBP6 (RB binding protein 6, ubiquitin ligase)
- RPL34 (ribosomal protein L34)
- MDC1 (mediator of DNA damage checkpoint 1)
- SURF6 (surfeit 6)
- HMGN4 (high mobility group nucleosomal binding domain 4)
- RPL13A (ribosomal protein L13a)
- PNN (pinin, desmosome associated protein)
- TTF1 (transcription termination factor 1)
- TAF3 (TATA-box binding protein associated factor 3)
- C11orf98 (chromosome 11 open reading frame 98)
- RPL32 (ribosomal protein L32)
- RPL28 (ribosomal protein L28)
- MYBBP1A (MYB binding protein 1a)
- PPIG (peptidylprolyl isomerase G)
- NUCKS1 (nuclear casein kinase and cyclin dependent kinase substrate 1)
- RPL4 (ribosomal protein L4)
- MACROH2A2 (macroH2A.2 histone)
- F8 (coagulation factor VIII)
- C19orf53 (chromosome 19 open reading frame 53)
- RPL36 (ribosomal protein L36)
- CHTOP (chromatin target of PRMT1)
- LYAR (Ly1 antibody reactive)
- RPL7A (ribosomal protein L7a)
- XPC (XPC complex subunit, DNA damage recognition and repair factor)
- CTDSPL2 (CTD small phosphatase like 2)
- ITPR2 (inositol 1,4,5-trisphosphate receptor type 2)
- PNISR (PNN interacting serine and arginine rich protein)
- NKTR (natural killer cell triggering receptor)
- TCOF1 (treacle ribosome biogenesis factor 1)
- RPL36AL (ribosomal protein L36a like)
- IFT54 (intraflagellar transport 54)
- NOP53 (NOP53 ribosome biogenesis factor)
- RBMX2 (RNA binding motif protein X-linked 2)
- NACA (nascent polypeptide associated complex subunit alpha)
- H4C1 (H4 clustered histone 1)
- ZRSR2 (zinc finger CCCH-type, RNA binding motif and serine/arginine rich 2)
- MTDH (metadherin)
- RPL13 (ribosomal protein L13)
- FTSJ3 (FtsJ RNA 2'-O-methyltransferase 3)
- SNIP1 (Smad nuclear interacting protein 1)
- DDX18 (DEAD-box helicase 18)
- PIP (prolactin induced protein)
- CHD4 (chromodomain helicase DNA binding protein 4)
- BCORL1 (BCL6 corepressor like 1)
- CHD5 (chromodomain helicase DNA binding protein 5)

Link: https://pubchem.ncbi.nlm.nih.gov/compound/9828911
